Organism: Homo sapiens
Source: Enrichr library LINCS L1000 Chem Pert Consensus Sigs
Set type: genes differentially expressed after treatment with a drug or compound
Resource: https://maayanlab.cloud/sigcom-lincs/#/Download

Up-regulated or higher (243):
VAMP1, ALDH2, RRS1, AUH, DNAJA3, IRF4, LGALS2, ALG13, GTPBP8, NTS, PLCL1, FCER2, SYNGR3, PTCH1, SH3GL3, CST3, S100A7, ARID4B, STEAP1B, RTN1, DSG3, NPY, SFTPD, ASPM, NETO2,
KRT6A, CLEC10A, CPOX, TGFBI, MDFIC, COTL1, QPCT, MMP9, SPOCK1, STMN2, HSPA6, GRIA2, DEFB4A, HMG20B, AIM2, MFHAS1, IL2RB, CA2, GSTA1, TSPAN6, CDC20, SERPINE2, SH3BGRL, LRP2, DLGAP5,
CLASRP, AHR, FOLR1, PON3, USH1C, BEX1, CNPY3, MAP2K6, TRIM28, TYMS, NUDT11, NHEJ1, TLE4, MAGEA6, CTSH, DSE, RAC2, CHGB, AVPI1, HSPH1, CXCL13, GPR37, PPFIBP2, TGM2, MIA,
FSD1, PRPF19, TAC1, CHI3L1, FASTKD5, IQGAP2, RELB, NEFH, SLC11A2, CD177, KRT16, STX1A, LMO4, ETHE1, SLC3A1, EIF1AX, ALDH1A2, PRPH, MSMB, CXCL9, DNAJB1, MAP7, ADORA2B, NOL11, ELAVL4,
IVNS1ABP, SERPINA1, CASP10, MAGEB2, PBK, NPR3, UGT8, ELP5, UBE2S, ALDH1A1, PLSCR4, POU2AF1, SLC7A7, ETNK1, MS4A1, GPX1, ITGA6, SEZ6L2, MMP12, NID1, HGD, SRGN, SLC47A1, HOXB2, CPS1,
SEMA4A, SFTPC, HOXB6, MYBL1, HMGN3, DUT, BIRC5, LAMA4, CHI3L2, CDH2, DAPK1, ACTB, CYP27A1, MAGEA3, ELP1, EXT1, TMEM14A, TMEM158, PRAME, NUSAP1, ENPP2, CCN3, CD1C, BANK1, ZNF226,
CD27, CSRP1, COG2, CD1E, CENPF, RRM2, SECISBP2L, IRF8, CPA4, FKBP1B, EIF5A, SLC16A1, NMT2, PLA2G7, CD38, ZNF318, AOC1, GNAO1, CLIC4, GBP1, IDO1, TNFRSF17, CORO1C, OLFM4, CKS2,
NRGN, SGK1, FGL2, VSNL1, CD200, ATP8A1, KCNN2, LPAR6, ABHD10, SERPINB9, LYPD3, HOXB7, CD40, HLA-DOB, CSAD, EPHX2, CTSE, TOMM22, TFB2M, INA, TAF15, ENTPD1, CD8A, RAB33A, PCLAF,
CRYM, ACP2, HLA-DMB, SLC18A2, PLBD1, HLA-DQA1, FRZB, STIMATE, SMC1A, MRPS2, BMP4, SERPINB3, MAGEH1, SERPINB4, TIMM13, GALC, AMD1, UBE2J1, CCR2, SLC17A3, ASPA, RNF167, GSTA4, PNKP, CCNB2,
CDC25A, KIF20A, CCDC86, LTF, HLA-DQB1, SFRP1, CDKN2AIP, BTBD3, P3H2, DOLPP1, NEK7, SLAMF7, MRPL42, SLC2A3, NRIP3, MICU2, FZD2, STMN4

Down-regulated or lower (247):
ACAT2, ACD, ACKR1, ACKR3, ACSL1, ACSL3, ACTA1, ACTA2, ACTG2, ACTN2, ADAM9, ADIPOQ, AKR1C3, ALDOA, ALOX5, ANGPTL2, APOD, APOLD1, APPBP2, ARCN1, AREG, ARHGAP29, ARHGAP32, ARHGEF12, ASNS,
ASPH, ASS1, ATF3, ATP1A2, ATP2A1, ATP2A2, ATP6V1C1, AUTS2, B4GALT5, BAHCC1, BCAT1, BTG1, C7, CAB39, CCL20, CD163, CD36, CDC42SE1, CDH1, CEBPB, CEP57, CFD, CHEK1, CIB1, CKM,
CLDN7, CLEC3B, CLIC5, COL14A1, COQ8A, CORO1A, COX7A1, CPA3, CPE, CPT1A, CRIP2, CRYAB, CSDE1, CSRP2, CSRP3, CST6, DAP, DDIT4, DDR2, DDX3Y, DES, DHCR7, DHRS2, DNAJC12, DPT,
DSP, DUSP3, DUSP6, DVL3, EIF1AY, ELK3, ELN, EMP2, ENO3, ENPP1, EPCAM, ESRP1, F3, F8, FABP4, FADS2, FAM107A, FASN, FCGBP, FDPS, FHL1, FOSB, GDF15, GGCT, GPM6A,
GPX2, GPX3, GSTM3, HIP1, HMGCS1, HMOX1, HOMER1, HTRA1, IDH2, IDI1, IGFBP5, IL6, INHBE, INSIG1, ISLR, ITM2A, ITSN1, JADE3, JAM2, KCTD12, KDM5D, KLF6, KLHL41, KRT18, KRT19,
KRT23, LGALS3BP, LHFPL6, LIMCH1, LMO3, LPIN1, LPL, LTBP2, LYPD1, LYVE1, MAP1LC3B, MATN2, MB, MCCC1, MFAP4, MGLL, MSMO1, MT1X, MXI1, MXRA5, MYB, MYBPC1, MYH2, MYL1, MYL2,
NFIB, NGRN, NUPR1, NYNRIN, OLFML3, PABPC3, PBX3, PCDH17, PCOLCE2, PDE4DIP, PDGFRA, PDGFRL, PDLIM1, PDLIM5, PFKP, PHC2, PIP, PKP2, PLAT, PLN, PLPP2, PSMD2, PTGIS, PYGM, RASA4,
RBP1, RC3H2, REXO2, RHOBTB1, RPS4Y1, RTN4, S100P, SC5D, SCD, SCNN1A, SCUBE2, SDC4, SDCBP, SEMA3A, SERPINF1, SGCE, SGCG, SH3BP5, SIK1, SLC19A2, SLC38A1, SLC75A1, SLC7A1, SLN, SORL1,
SPARC, SPARCL1, SQSTM1, SRPX, STAB1, STAP2, STN1, STXBP2, SUPV3L1, SYBU, SYNM, TBC1D16, TCFL5, TENT5A, TFRC, THBS2, THBS4, TMEM100, TMT1A, TNIP1, TNNC1, TNNC2, TNNI1, TNNI2, TNNT1,
TNNT3, TPD52, TPM3, TRIM29, TSC22D3, TSPAN13, TTN, UCP2, UPP1, USP13, USP9Y, VSIG4, VWF, WWC1, WWC3, YWHAZ, ZBED2, ZBTB16, ZBTB18, ZDHHC6, ZNF217, ZNF706

Gene set: SA-423131
